# Glycyrrhizic acid_HCT15

Organism: Homo sapiens
Source: Harmonizome dataset Tahoe Therapeutics Tahoe 100M Perturbation Atlas
Set type: drug perturbation
Association: gene-drug perturbation associations by differential expression of gene following drug perturbation
Measurement: gene expression by RNA-seq

Glycyrrhizic acid perturbation in HCT15 cell line (Tahoe Therapeutics)

Increased expression (100):
P4HB, HSPA5, GOLGA4, HSP90B1, GBE1, EEF1G, PDIA3, EEF2, PGK1, ERO1A, RBPJ, RAD51B, KDM4C, SEC31A, NUP58, YEATS2, BIRC6, HELZ, SRP54, CNOT1, DSCAM, ZNF292, SEC24A, SLC7A11, FNDC3B,
MYH9, IARS1, NBAS, SEC24D, MON2, MINDY2, LRBA, FTH1, PRELID2, INSIG2, UBA6, SRRM2, PDXDC1, ZNF638, FNIP1, HERPUD1, TTC3, COG6, COPA, FHIP1A, ANKRD12, CLTC, GSK3B, COG5, PAPOLA,
MORF4L2, CCNL1, UBR4, BNIP3L, AGAP1, TMTC2, ATXN1, CNOT2, SUCO, KMT2C, ASCC3, NUFIP2, WSB1, CCNG2, GFPT1, HM13, SPAG9, FOXO3, KHDC4, ATXN2L, PABPC1, CDK19, WAC, PFKFB4, TMEM41B,
ERRFI1, WDR26, CALU, LYSMD3, PDIA4, MBNL2, ESRP1, SEC16A, TMEM39A, RARS1, XPOT, PRKRIP1, N4BP2L2, ASNS, RUNX1, CTNNA1, BRD2, PCBP2, AKAP9, TRA2B, PKM, COPB1, PGM3, RPL17-C18orf32, EGLN1

Decreased expression (100):
TMSB10 PTMA TPT1 AHNAK FTL HSP90AA1 ARL6IP1 TPM4 RPS8 RPS12 HNRNPH1 S100A10 RPL31 CALM2 RPL35A RPS27A RPS3 HSP90AB1 RPL26 EZR HNRNPA2B1 TOP2A RPL19 RPS17 VCL
RPLP1 CALM1 SET RPLP2 YWHAZ RPS24 EPCAM RPS15 RPL37A RPL5 KRT18 EIF4A1 KPNB1 SF3B2 DNAJA1 RPL36AL RPLP0 SKP1 HMGB1 RPS5 IFITM3 YBX1 NAP1L1 KTN1 SERINC5
DSPP RPL32 CCND1 WWC1 RPL7A PERP EIF2AK1 HLA-B YWHAB RHOBTB3 RSL1D1 PLIN3 PLAUR EEF1D RPL18 PARP14 CDK12 RPS6 WWOX IER3 RPL8 CLOCK NQO1 RPS16 RPL15
SUPT16H UQCRH RPS25 RPL30 FAF1 PNRC1 KRT8 RACK1 FRMD5 ILF3 UQCRQ RRBP1 RABGAP1L DCBLD2 LOC102724023 SPIDR SERPINB1 RPL14 ZBTB7A NOLC1 RPL7L1 EIF4G3 GPATCH8 FAT1 RPL12
